Organism: Homo sapiens
Source: Harmonizome dataset CMAP Signatures of Differentially Expressed Genes for Small Molecules
Set type: small molecule perturbation
Association: gene-small molecule associations by differential expression of gene following small molecule perturbation
Measurement: gene expression by microarray

Increased expression (100):
SOX15, CCNA1, LOC157562, CA2, TMED2, STC1, DDIT4, OASL, CRISPLD2, NEK1, LYST, AQP3, BAMBI, RAI2, SPAG9, SERPINI1, MFN2, PDLIM5, INSIG1, ZFP36, CTH, ACSBG1, ELF3, CCN1, RGL1,
ACSL1, IL1RAP, SLC30A1, NME5, ACOT7, SYNGR3, CPM, IL11, DENND3, ABAT, RAB11FIP1, ARG2, TFEC, ORC4, STAT1, ANGPTL4, TJP3, DNAJB1, PRKAR2B, MAK, TMSB15A, FABP4, TUFT1, SYT1, CLDN1,
PFKFB2, HMGCS1, PDE4DIP, LINC00312, ASMTL, PLLP, MEGF9, MGAT2, EIF5A2, TAOK3, ITPR1, CD55, EPPK1, NEBL, NR4A1, DUSP10, CDKN1A, MAP2, DAPK3, STARD5, CREB5, NEU1, PTPN1, CFAP69, MCTP1,
NEAT1, STK4, RUNDC3B, SAT1, BMP2, RNFT1, ST3GAL5, BRINP2, PELI1, CORO1A, AGTR1, MAP1LC3B, GLS, GTF2B, DUSP1, RGS4, TUBB2B, GPRC5A, MMP1, AVPI1, HBEGF, CA5B, SQLE, NPC1, CCN2

Decreased expression (100):
- ADNP (activity dependent neuroprotector homeobox)
- ARHGEF10L (Rho guanine nucleotide exchange factor 10 like)
- ARSJ (arylsulfatase family member J)
- BCAR3 (BCAR3 adaptor protein, NSP family member)
- CASD1 (CAS1 domain sialic acid O acetyltransferase 1)
- CBR3 (carbonyl reductase 3)
- CDC7 (cell division cycle 7)
- CDK5RAP2 (CDK5 regulatory subunit associated protein 2)
- CLCF1 (cardiotrophin like cytokine factor 1)
- COA7 (cytochrome c oxidase assembly factor 7)
- CTDSP1 (CTD small phosphatase 1)
- DAPP1 (dual adaptor of phosphotyrosine and 3-phosphoinositides 1)
- DEPDC1 (DEP domain containing 1)
- DTWD1 (DTW motif tRNA-uridine aminocarboxypropyltransferase 1)
- E2F8 (E2F transcription factor 8)
- EYA4 (EYA transcriptional coactivator and phosphatase 4)
- FADD (Fas associated via death domain)
- FAIM (Fas apoptotic inhibitory molecule)
- FJX1 (four-jointed box kinase 1)
- FOSL1 (FOS like 1, AP-1 transcription factor subunit)
- FOXC1 (forkhead box C1)
- GABPB1 (GA binding protein transcription factor subunit beta 1)
- GPR87 (G protein-coupled receptor 87)
- GRPR (gastrin releasing peptide receptor)
- GTF2IRD1 (GTF2I repeat domain containing 1)
- GUCY1A1 (guanylate cyclase 1 soluble subunit alpha 1)
- HAS2 (hyaluronan synthase 2)
- HDAC4 (histone deacetylase 4)
- HDAC7 (histone deacetylase 7)
- HMGA2 (high mobility group AT-hook 2)
- HOXA10 (homeobox A10)
- IFIT2 (interferon induced protein with tetratricopeptide repeats 2)
- IL7R (interleukin 7 receptor)
- INHBB (inhibin subunit beta B)
- INTS14 (integrator complex subunit 14)
- IRS1 (insulin receptor substrate 1)
- KEAP1 (kelch like ECH associated protein 1)
- KIFC1 (kinesin family member C1)
- LIF (LIF interleukin 6 family cytokine)
- LMNB1 (lamin B1)
- LPAR1 (lysophosphatidic acid receptor 1)
- LRFN4 (leucine rich repeat and fibronectin type III domain containing 4)
- MACROH2A2 (macroH2A.2 histone)
- MED24 (mediator complex subunit 24)
- MEPCE (methylphosphate capping enzyme)
- METTL8 (methyltransferase 8, tRNA N3-cytidine)
- MMACHC (metabolism of cobalamin associated C)
- MOB3B (MOB kinase activator 3B)
- MPP3 (MAGUK p55 scaffold protein 3)
- MSL1 (MSL complex subunit 1)
- NME6 (NME/NM23 nucleoside diphosphate kinase 6)
- NMI (N-myc and STAT interactor)
- NRIP1 (nuclear receptor interacting protein 1)
- NSMAF (neutral sphingomyelinase activation associated factor)
- OPA3 (outer mitochondrial membrane lipid metabolism regulator OPA3)
- PAGR1 (PAXIP1 associated glutamate rich protein 1)
- PLPP3 (phospholipid phosphatase 3)
- PRKRIP1 (PRKR interacting protein 1)
- PTK6 (protein tyrosine kinase 6)
- RBM23 (RNA binding motif protein 23)
- RCC1L (RCC1 like)
- RCOR3 (REST corepressor 3)
- RIN2 (Ras and Rab interactor 2)
- RPRD2 (regulation of nuclear pre-mRNA domain containing 2)
- SERPINH1 (serpin family H member 1)
- SFMBT1 (Scm like with four mbt domains 1)
- SIDT1 (SID1 transmembrane family member 1)
- SLC12A8 (solute carrier family 12 member 8)
- SLC2A10 (solute carrier family 2 member 10)
- SLTM (SAFB like transcription modulator)
- SMAGP (small cell adhesion glycoprotein)
- SMARCAL1 (SNF2 related chromatin remodeling annealing helicase 1)
- SNHG20 (small nucleolar RNA host gene 20)
- SRSF4 (serine and arginine rich splicing factor 4)
- SUV39H1 (SUV39H1 histone lysine methyltransferase)
- SYNPO (synaptopodin)
- TGFB1I1 (transforming growth factor beta 1 induced transcript 1)
- THAP1 (THAP domain containing 1)
- TLCD3A (TLC domain containing 3A)
- TMA16 (translation machinery associated 16 homolog)
- TNFSF15 (TNF superfamily member 15)
- TRIB3 (tribbles pseudokinase 3)
- TRIM8 (tripartite motif containing 8)
- TSKU (tsukushi, small leucine rich proteoglycan)
- UNKL (unk like zinc finger)
- URGCP (upregulator of cell proliferation)
- VEGFC (vascular endothelial growth factor C)
- VPS54 (VPS54 subunit of GARP complex)
- YJU2 (YJU2 splicing factor homolog)
- ZBED1 (zinc finger BED-type containing 1)
- ZC3H4 (zinc finger CCCH-type containing 4)
- ZCCHC10 (zinc finger CCHC-type containing 10)
- ZHX2 (zinc fingers and homeoboxes 2)
- ZNF165 (zinc finger protein 165)
- ZNF189 (zinc finger protein 189)
- ZNF248 (zinc finger protein 248)
- ZNF282 (zinc finger protein 282)
- ZNF668 (zinc finger protein 668)
- ZNF692 (zinc finger protein 692)
- ZNF787 (zinc finger protein 787)

Gene list: scriptaid-6896
